# Macitentan_Hs 766T

Organism: Homo sapiens
Source: Harmonizome dataset Tahoe Therapeutics Tahoe 100M Perturbation Atlas
Set type: drug perturbation
Association: gene-drug perturbation associations by differential expression of gene following drug perturbation
Measurement: gene expression by RNA-seq

Macitentan perturbation in Hs 766T cell line (Tahoe Therapeutics)

Increased expression (100):
FLNB, SLC35F3, PODXL, GRB10, IL1RAPL1, PHLDB2, FTH1, PALM2AKAP2, LMO7, PDE4D, KCNMA1, SULF1, CD47, TRIO, HSPG2, MUC5AC, PSD3, AMOTL1, NCOR2, NAV2, CDH11, SQLE, MBOAT2, LAMA5, ITGB4,
AKAP13, RNF217, PLS3, ST3GAL6, SLCO4A1, NRCAM, MTSS1, ALCAM, THSD4, FUT8, LAMC2, ADAMTS6, ABI3BP, MEGF6, DDX60L, ANO1, MXRA5, TINAGL1, SLCO3A1, HDAC9, SULF2, LPP, YOD1, KLF10, PDLIM5,
RCOR1, UTRN, ANKRD11, EXOC4, GBE1, B4GALT5, STK10, SDC4, DGKD, ITPR3, PALLD, ASAP2, RAD51B, GNPDA1, H1-0, ADAMTS16, YWHAE, C4BPB, ZMIZ1, RPS6KA5, PEDS1, RABGAP1L, TBC1D2, ARHGAP23, CDC42BPB,
ITPK1, DR1, TBC1D22A, PLXNA2, DAB2, SH3RF3, SYNCRIP, COL4A5, SLC6A6, FZD4, PIR, C1D, PLXNA3, CAMK1D, NHS, EIF3A, KLF6, TNS3, HMGA2, IGF2, KIAA1671, ITGA5, MEF2D, MECOM, KRT6A

Decreased expression (100):
GAPDH, NDRG1, RPS6, MYOF, MT2A, RPS2, TPT1, RPS21, KMT2E, RPS8, CANX, TMSB4X, LOC112694756, NAMPT, RPL11, CUL4B, KTN1, RPS13, PTMA, HSP90B1, RPLP2, ITGA2, B2M, CAV1, LMNA,
RPS12, S100A10, CLU, TMSB10, ERC2, RPS25, ASPH, NPM1, GOLGA4, MORF4L2, DSTN, RPS24, ARFGEF2, RBM39, RPLP1, GNAS, RPL7A, DHRS3, NFAT5, ARL6IP1, NIPBL, CD44, RIN2, RPL7, HSPA5,
NUCKS1, RPL37, TAF1D, TOP2A, MARCKS, YBX3, RPL12, NAP1L1, PKM, CBFA2T2, AHNAK, TPX2, RPL37A, MEF2A, TOP1, CD55, CLTC, PGK1, TPM3, P4HA1, YWHAZ, EFHD2, TXNIP, CTNND1, MBNL1,
CALU, SMAD3, RPL23, RPL26, AKAP9, STAU1, RPS3, KRT17, CSNK1A1, IFITM3, RPL8, ANKHD1, ASH1L, RPS19, MATR3, RPS29, ADAR, UBC, HLA-B, RPL5, ARRDC3, YWHAB, RPL27A, VDAC1, JMJD1C
